# Bisoprolol (hemifumarate)_A-427

Organism: Homo sapiens
Source: Harmonizome dataset Tahoe Therapeutics Tahoe 100M Perturbation Atlas
Set type: drug perturbation
Association: gene-drug perturbation associations by differential expression of gene following drug perturbation
Measurement: gene expression by RNA-seq

Bisoprolol (hemifumarate) perturbation in A-427 cell line (Tahoe Therapeutics)

Increased expression (100):
HMGA2, INTS6, PTMA, EGR1, PDE4D, YAP1, ASPH, PPP6R3, SCD, EHBP1, TPT1, PITPNC1, TUBA1B, SLC38A2, LRRC23, ITGB1, SEMA3C, DENND5A, SEMA3A, TM4SF1, HSPH1, STARD4, MSRB3, CUX1, EGLN3,
HDAC9, NHSL1, TGM2, EDARADD, EEF1A1, MACF1, RAB10, ZFAND3, VCL, RCOR1, DNAJB1, HERC4, IFIH1, RPS24, SLC7A11, AGO3, DNAJA1, MTHFD2L, RPS23, ATP5F1B, R3HDM2, ADIPOR2, TFPI, HUWE1, TIMP2,
ASXL1, CDH12, HIVEP2, C1S, NFAT5, TBL1XR1, ACTG1, PTGES3, FGFR1, GSK3B, UBAP2, RCC1, TRAF3, CNOT1, RPS13, DNAH14, GNB1, BCHE, GCG, PTPRZ1, PCBD2, TAS2R14, PRKAG1, ZSWIM6, NUP98,
CFAP70, S100A10, SCLT1, KDM4C, DUSP16, TNRC18, AHRR, ATF7, CELF2, VMP1, HLA-B, RERE, TBCA, TTC17, ADGRG6, PDIA6, RPS27A, PDCD6, INTS4, PSMD1, TEX14, LPP, RPL15, C5AR1, MAD1L1

Decreased expression (100):
- VIM (vimentin)
- TMSB10 (thymosin beta 10)
- AREG (amphiregulin)
- YBX3 (Y-box binding protein 3)
- FTL (ferritin light chain)
- ANKRD12 (ankyrin repeat domain 12)
- RPS19 (ribosomal protein S19)
- CNRIP1 (cannabinoid receptor interacting protein 1)
- MYL12B (myosin light chain 12B)
- RPLP1 (ribosomal protein lateral stalk subunit P1)
- HSP90AA1 (heat shock protein 90 alpha family class A member 1)
- RPL23 (ribosomal protein L23)
- RPL12 (ribosomal protein L12)
- ANXA1 (annexin A1)
- EDN1 (endothelin 1)
- GARS1 (glycyl-tRNA synthetase 1)
- RPL36 (ribosomal protein L36)
- RPL26 (ribosomal protein L26)
- TMEM41B (transmembrane protein 41B)
- RPL19 (ribosomal protein L19)
- TPI1 (triosephosphate isomerase 1)
- PHLDA1 (pleckstrin homology like domain family A member 1)
- XPO1 (exportin 1)
- RPS4X (ribosomal protein S4 X-linked)
- HSPD1 (heat shock protein family D (Hsp60) member 1)
- EIF1 (eukaryotic translation initiation factor 1)
- DST (dystonin)
- RPL32 (ribosomal protein L32)
- PFN1 (profilin 1)
- CCDC88A (coiled-coil and HOOK domain protein 88A)
- RPL18 (ribosomal protein L18)
- SLC38A1 (solute carrier family 38 member 1)
- YBX1 (Y-box binding protein 1)
- DPYD (dihydropyrimidine dehydrogenase)
- KIF5B (kinesin family member 5B)
- RPL11 (ribosomal protein L11)
- TAF1D (TATA-box binding protein associated factor, RNA polymerase I subunit D)
- BIRC3 (baculoviral IAP repeat containing 3)
- ALDH1A1 (aldehyde dehydrogenase 1 family member A1)
- PRRC2C (proline rich coiled-coil 2C)
- ARL6IP1 (ARL6 interacting reticulophagy regulator 1)
- ROCK1 (Rho associated coiled-coil containing protein kinase 1)
- SON (SON DNA and RNA binding protein)
- RPL34 (ribosomal protein L34)
- SMCHD1 (structural maintenance of chromosomes flexible hinge domain containing 1)
- MAP1B (microtubule associated protein 1B)
- NAP1L1 (nucleosome assembly protein 1 like 1)
- SEC62 (SEC62 preprotein translocation factor)
- RPS3 (ribosomal protein S3)
- NPM1 (nucleophosmin 1)
- MYL12A (myosin light chain 12A)
- NACA (nascent polypeptide associated complex subunit alpha)
- NUCKS1 (nuclear casein kinase and cyclin dependent kinase substrate 1)
- RPL5 (ribosomal protein L5)
- EEF1G (eukaryotic translation elongation factor 1 gamma)
- RPS12 (ribosomal protein S12)
- RACK1 (receptor for activated C kinase 1)
- GNAS (GNAS complex locus)
- RPS21 (ribosomal protein S21)
- RPS27 (ribosomal protein S27)
- RPL17-C18orf32 (RPL17-C18orf32 readthrough)
- ERO1A (endoplasmic reticulum oxidoreductase 1 alpha)
- SMC4 (structural maintenance of chromosomes 4)
- RBM25 (RNA binding motif protein 25)
- RPS6 (ribosomal protein S6)
- TXNRD1 (thioredoxin reductase 1)
- DDX5 (DEAD-box helicase 5)
- PTMS (parathymosin)
- KIF18B (kinesin family member 18B)
- MKI67 (marker of proliferation Ki-67)
- RPS8 (ribosomal protein S8)
- CRIM1 (cysteine rich transmembrane BMP regulator 1)
- RPL7 (ribosomal protein L7)
- NCOR1 (nuclear receptor corepressor 1)
- ATP5F1E (ATP synthase F1 subunit epsilon)
- HMGA1 (high mobility group AT-hook 1)
- RPL37 (ribosomal protein L37)
- RPLP0 (ribosomal protein lateral stalk subunit P0)
- U2SURP (U2 snRNP associated SURP domain containing)
- MATR3 (matrin 3)
- MRPL51 (mitochondrial ribosomal protein L51)
- CBX3 (chromobox 3)
- KLF6 (KLF transcription factor 6)
- P4HA1 (prolyl 4-hydroxylase subunit alpha 1)
- PCM1 (pericentriolar material 1)
- ZFR (zinc finger RNA binding protein)
- ERRFI1 (ERBB receptor feedback inhibitor 1)
- RAB1A (RAB1A, member RAS oncogene family)
- ZNF292 (zinc finger protein 292)
- RPS26 (ribosomal protein S26)
- LOC112694756 (uncharaterized LOC112694756)
- REPS1 (RALBP1 associated Eps domain containing 1)
- RPL27 (ribosomal protein L27)
- ARPC1B (actin related protein 2/3 complex subunit 1B)
- SRSF11 (serine and arginine rich splicing factor 11)
- EIF3A (eukaryotic translation initiation factor 3 subunit A)
- OGA (O-GlcNAcase)
- BCAS3 (BCAS3 microtubule associated cell migration factor)
- UBE2E2 (ubiquitin conjugating enzyme E2 E2)
- GPX4 (glutathione peroxidase 4)
